Organism: Homo sapiens
Source: Harmonizome dataset LINCS L1000 CMAP Signatures of Differentially Expressed Genes for Small Molecules
Set type: small molecule perturbation
Association: gene-small molecule associations by differential expression of gene following small molecule perturbation
Measurement: gene expression by L1000 assay

Increased expression (103):
NT5E, RTN2, ANXA9, KRT23, WT1, PAPSS2, HDAC9, ASS1, CD200, DOK5, SCGB1D2, IFNAR1, ITGA4, XIST, SCGB2A1, PYCARD, GYPC, ADGRL2, DENND1B, TMEM35A, FILIP1L, TNFRSF11B, VGLL1, IRAG2, IGFBP7,
EDN1, CRELD2, RFTN1, LGR5, FN1, H1-2, ITFG1, RGCC, HBB, CXCR4, GABRP, ISYNA1, CYP4B1, PEG10, PIK3CA, AMIGO2, FEZ1, OSBPL10, CDC42EP3, DNMT3A, NXN, PEG3, ERBB4, STX3, NLRP2,
DIPK1A, FUT1, HLA-DQA1, STS, MEIS2, PRG2, EXT1, PTGS1, S100A8, GMPR, NIBAN1, ADGRG6, SOX17, CHAC1, CD44, GULP1, BMP4, TUSC3, PRR15L, YPEL5, WNT5B, MFAP5, MYRF, NVL, VTCN1,
DEPTOR, PTPRK, SHB, TRIB3, CDK14, ARMCX1, UBE2J1, SRGN, RTN1, DES, AZGP1, CRIM1, CRABP2, CRABP1, PLA2G4A, IGLL1, VAMP1, UBE2L6, GATA6, WFDC1, MACROH2A1, PRUNE2, CASP10, ID4, FHOD3,
CD74, RAI14, 1060P11.3

Decreased expression (59):
- ACACB (acetyl-CoA carboxylase beta)
- AMFR (autocrine motility factor receptor)
- ANXA5 (annexin A5)
- APLP2 (amyloid beta precursor like protein 2)
- BAG2 (BAG cochaperone 2)
- BAZ1A (bromodomain adjacent to zinc finger domain 1A)
- C1S (complement C1s)
- CA12 (carbonic anhydrase 12)
- CBR3 (carbonyl reductase 3)
- CCL18 (C-C motif chemokine ligand 18)
- CD81 (CD81 molecule)
- CDC123 (cell division cycle 123)
- CRIP1 (cysteine rich protein 1)
- CRK (CRK proto-oncogene, adaptor protein)
- CTTN (cortactin)
- EIF5A (eukaryotic translation initiation factor 5A)
- ELK3 (ETS transcription factor ELK3)
- F13A1 (coagulation factor XIII A chain)
- FABP5 (fatty acid binding protein 5)
- FKBP5 (FKBP prolyl isomerase 5)
- G0S2 (G0/G1 switch 2)
- GLUL (glutamate-ammonia ligase)
- GPX3 (glutathione peroxidase 3)
- GRB14 (growth factor receptor bound protein 14)
- GSTA4 (glutathione S-transferase alpha 4)
- H1-0 (H1.0 linker histone)
- HES1 (hes family bHLH transcription factor 1)
- HLTF (helicase like transcription factor)
- HOXC6 (homeobox C6)
- HSD11B1 (hydroxysteroid 11-beta dehydrogenase 1)
- IGF1R (insulin like growth factor 1 receptor)
- JPT1 (Jupiter microtubule associated homolog 1)
- LRRFIP1 (LRR binding FLII interacting protein 1)
- MCOLN1 (mucolipin TRP cation channel 1)
- MET (MET proto-oncogene, receptor tyrosine kinase)
- MRPS30 (mitochondrial ribosomal protein S30)
- NFIB (nuclear factor I B)
- NUP85 (nucleoporin 85)
- PCDH9 (protocadherin 9)
- PFKP (phosphofructokinase, platelet)
- PI3 (peptidase inhibitor 3)
- PIK3R1 (phosphoinositide-3-kinase regulatory subunit 1)
- PLOD2 (procollagen-lysine,2-oxoglutarate 5-dioxygenase 2)
- POLG2 (DNA polymerase gamma 2, accessory subunit)
- PTMA (prothymosin alpha)
- RAD51C (RAD51 paralog C)
- RPL37A (ribosomal protein L37a)
- S100A10 (S100 calcium binding protein A10)
- S100A2 (S100 calcium binding protein A2)
- SCD (stearoyl-CoA desaturase)
- SERPINB3 (serpin family B member 3)
- SERPINB4 (serpin family B member 4)
- SET (SET nuclear proto-oncogene)
- SLC19A2 (solute carrier family 19 member 2)
- TFF3 (trefoil factor 3)
- TSPAN8 (tetraspanin 8)
- UAP1 (UDP-N-acetylglucosamine pyrophosphorylase 1)
- VAV3 (vav guanine nucleotide exchange factor 3)
- YWHAB (tyrosine 3-monooxygenase/tryptophan 5-monooxygenase activation protein beta)

Gene list: BRD-A09828896_SKF 81297 hydrobromide_HCC515_24.0_h_10.0_um
